Set: AA-22-UI44_10uM (part 1 of 2)
Species: Homo sapiens
Database: Harmonizome dataset NIBR DRUG-seq U2OS MoA Box Gene Expression Profiles
Description: Dose=10uM, (E)-N-Hydroxy-3-(4-{[2-(1H-indol-3-yl)-ethylamino]-methyl}-phenyl)-acrylamide, HDAC inhibitor targeting HDAC9, HDAC6, HDAC5, HDAC7, HDAC8, HDAC11, HDAC10 (Novartis, 9880847)
Link: https://pubchem.ncbi.nlm.nih.gov/compound/9880847
Set type: drug perturbation
Association: gene-drug perturbation associations by differential expression of gene following drug perturbation
Measurement: gene expression by RNA-seq

Increased expression (1280):
CYP4F2, IRGM, MT2A, MT1X, NEFH, ISG15, TIMP1, GAST, TMPRSS9, PLK5, HBA2, MMP10, PHLDA2, MT1E, CYP4F3, EEF1D, DISP3, CLU, STMN4, ATP6V0B, DNAJB1, SLC25A21, RPL28, NOSIP, MMP13,
SQSTM1, ATP1B2, PLIN5, TNFSF9, BAIAP2, MT3, LOC112694756, EGFL7, AVPI1, CSF3, CCN2, SHD, PRR20G, RNF138, TMEM205, NR1H4, RPL3L, HBA1, RPS5, MSRB1, BLVRB, DNAH3, MICA, CKB, JPT1,
RPS18, ARC, PLK3, UBA52, FTCD, MAP2K3, HPCAL1, ADRM1, CGREF1, CHGA, ATG4B, GNB1L, EGR4, MMP1, PRDX1, ASMTL, TCN2, ELOF1, RPL36, DCXR, PIM3, PRPH2, ARID5A, RNASEH2A, SREBF1,
DUSP2, DHRS2, FLNC, IFI30, COX6A1, SERTAD1, IFT22, PNPLA2, SH2D4B, RPS15, SDC4, CALY, CHST8, NXF1, MRPL55, PMM1, NR4A1, GRN, COL26A1, PCSK1N, KIF19, RRM2, TUBB2A, GSTP1, CCS,
C19orf81, NFKBIE, ANGPTL6, ZNHIT1, IZUMO4, ACOT7, KRTAP3-1, SIRT7, RPL8, NDUFV1, PAEP, ZNRD2, TUBB2B, METRNL, DYNLL2, SLC2A3, AAMDC, RAB3A, SLC52A2, KCNK9, EIF4A3, EHD1, CSRP1, PTPN1, PIKFYVE,
TFIP11, AMDHD2, SNRNP25, CARHSP1, RRAD, SF3B5, OSER1, PLEC, BOLA2B, GADD45B, CPA4, PHOSPHO1, TPRN, HAP1, RPS10, UNCX, VGF, FOS, SMIM29, IER2, MCL1, GABRD, CRISPLD2, TGFB1, CALN1,
HES6, DDIT3, SNAP29, PARP16, EGR2, HSPA1A, AAK1, ATG2A, RPL35, CEP131, CRYM, TMEM198, RALY, CYSRT1, GAPDH, LCMT1, TUBA4A, RPLP2, MKNK2, CARD19, CHTF18, ASB6, SMPD3, BOP1, DNAI1,
CTSB, TUSC2, KLF2, ELOB, NANS, SRXN1, REEP6, TK1, RPL18A, CCND3, ANTKMT, VAT1, CBX4, XIRP1, MAFF, EPHB3, BIRC3, ATP5F1D, GPX4, ADCK5, NDUFB10, RHPN1, GOLGA7B, NPRL2, TUBB4B,
ARL14, IL11, STC1, ARL4D, RPL18, EDF1, TIMP2, ATG101, KLC3, DEF8, CCL20, KIAA0319, LRWD1, RPL38, RND1, RPS2, SUPT5H, P4HB, MT1F, MRPL13, CYB5R1, SCRT1, ACOT1, COPE, ATOX1,
ASL, CAMKV, CHPF, TRIM9, NR4A3, FAM89B, RGS16, ABTB1, RPUSD1, ALDOC, PPY, FXYD1, PHKG2, KATNB1, TMC8, C11orf96, CDK2AP2, DUSP12, UPP1, YKT6, MUC2, UBL5, UBL4A, UBL7, UBALD2,
HLA-DMA, ACAA1, SNN, MEGF6, RHBDD2, PLEKHO2, ZKSCAN5, EXOSC4, NAA38, BIK, GRHL1, EIF3C, MAX, SYNGR2, AREG, PGP, RPS9, TACC1, SYP, TTC9B, ZNHIT2, MT1H, APEH, MCAT, LPIN1,
MT1G, SLC9A1, OAZ1, TXNIP, SLC25A4, FAU, SOX8, GCDH, DAGLB, SPATC1L, RPL19, GCAT, TSEN54, PLCD1, CRYBA4, RAB24, HID1, NGFR, ZC3H12A, SNX8, YIF1A, EIF3L, MTMR14, DACT3, PRKCG,
GGA1, RNF24, GSTT2, UBB, THEM6, ING1, GPAA1, KRTAP19-5, SMPD1, AFMID, HMGCS1, TENT5B, KCNQ2, AP2A1, RADIL, ARFGAP1, HDAC5, PCID2, TPRG1L, MICALL2, MDH2, DENND3, GM2A, RNASE7, LMBR1,
RPL37, CIB1, POP7, SPSB3, MAFK, ARID3B, NTMT1, MAST3, IPO13, VDAC2, TMOD1, PCYT2, IER3, ZKSCAN1, PER1, PUSL1, ZNF669, RHEBL1, RPL29, HRH3, A1BG, BRAT1, SLC17A7, SURF1, SLC1A6,
COXFA4L3, SLC66A2, ARRDC4, RBBP6, LSR, PLA2G15, FAM110A, CHCHD7, SCO2, RPS28, BRMS1L, CHLSN, RNF181, TKT, ATF3, PEX16, BAIAP3, TENT5C, CBR1, TJP3, CDC37, SNAPC4, IGSF8, SACK1G, STAP2,
FSCN1, SYVN1, CLDN6, ZFYVE27, NDRG1, ETFB, JMJD6, RRP9, MAP1S, BAMBI, TUBB3, RNF25, DHDH, PLEKHB2, KHK, CIAO1, RECQL4, NSMF, SNAI1, NDUFA2, RHOB, CCDC85B, PIGH, CRELD2, ZNF324,
GNG7, QSOX1, NQO2, CYP1A1, SELENOO, SPATA2L, ATP6V0D1, LMF2, CHKA, INAFM1, ZNF707, BBC3, SERPINB2, ZFP36, CDH15, MIDN, DRC9, CHAC1, PI4K2A, ALAS1, ETV7, COQ8A, SPTAN1, CYTH1, ACOT2,
POMGNT2, LIN37, ALAD, MARK4, MED29, TMEM52, HMOX2, LMNA, C22orf23, CRTAC1, SUPT6H, ARHGAP9, MOB2, SLC25A39, EDA, INPP5K, EDC4, TINAGL1, TEDC2, USP20, MRNIP, SAP130, ZFP90, SIGIRR, EFNA3,
DAPK3, ODF2, CRLF1, PDCD11, HS3ST6, CLBA1, ZCCHC17, EPAS1, ROGDI, MAPT, ULK1, POLR2H, PPM1J, HSPA1B, PI3, APLP2, VWCE, DUSP18, PTH2, SEMA6C, CD40, TCF15, ALDH3A2, PRMT2IP, UBN1,
CREB3L4, VASN, SNCB, EGR1, NAA10, CSRNP1, NR4A2, ZDHHC11B, MIGA2, JUND, ENO2, INF2, MPV17L2, SBSN, INTS1, SIRT2, WRAP53, TAOK3, OTUD3, RACK1, BSG, C1orf226, SYT5, TBC1D20, RNF114,
NOL6, NAGK, SLC16A3, HIF1AN, RPL32, LYPD3, NEURL3, PGF, GTPBP3, RAP1GAP, DUSP5, PISD, POLR3H, HS6ST1, ZER1, SWI5, WIPF2, SERPINE1, R3HCC1, BCAS3, HEXIM1, STAT1, MFGE8, SEC14L5, GDAP1L1,
MAN2B1, ERCC2, FAM43A, RPS27, MFSD12, ABAT, GOLT1A, CLEC11A, COX5B, BEST4, ANKRD37, TTYH2, INO80B, FAM53C, ID4, SLCO4A1, UBXN1, MAP3K14, TPPP, POLR2L, FBXL18, NDUFV3, RUVBL2, WIPI2, RBM38,
PXMP4, PLAUR, CDK5RAP1, CNNM4, GPX3, EXT1, EMC3, ZSWIM8, ZNF606, MAPK8IP2, CCDC32, DNM2, WNT9A, ARMC7, PLEKHF1, N4BP3, HYKK, SLC25A44, AFTPH, CIAO2B, CD55, TINCR, RMC1, STX1A, SPATA33,
MAP1LC3B, SLC25A25, DNAL1, PPFIA1, BCL2L12, ZMYND19, CLPTM1, COX4I1, CLTB, HTRA2, CDC42EP2, STX5, EIF3K, CCDC28B, PPP1R15A, KLHL21, PYCR3, CABIN1, TBC1D16, TMEM120B, RIMKLA, PKD1, UBE2O, PPP1R16A, ZNF791,
KRT17, ANKRD13D, CASZ1, AP1B1, ESS2, LRPAP1, CDPF1, MVD, EIF4EBP2, ORMDL3, C11orf24, SOWAHC, ERN1, TNFRSF9, CHMP1B, SLC12A4, CTAG1A, RAB40B, FOSB, EHBP1L1, MYCT1, ABCA7, ACSL3, ABHD11, GALK1,
ACD, INSIG1, PTGES, PPARD, BRI3BP, IFT27, HAGH, PPM1E, DGAT2, EMC9, B3GAT3, SPPL2A, RELT, BRINP1, CHD4, PMPCA, CDC20, CRK, SSR4, TMEM59L, INKA1, ZNF611, TXNDC17, PHF1, MANF,
TMEM256, MRPL10, TMEM177, TMEM151A, EMD, SLC39A3, YPEL3, COL6A2, PLXNA3, UFD1, STARD5, TPT1, RAET1G, HPCAL4, EZR, CHST12, FARSA, PDRG1, RUNDC3A, GTF2B, CTU2, ACHE, COL5A3, GMNN, RHOF,
TULP3, NEDD4L, TSPAN33, MRPL36, PPP1R3C, JMJD4, SIRAL2, TTLL3, ARRDC1, PHETA1, PCDH8, SLX1B, SPANXN3, PFKFB4, ENKD1, SLC27A4, VPS37B, TBCC, AXIN1, TXNL4B, GNL1, GPR3, RFPL4A, BCL10, MUL1,
THAP4, CPLX1, OLFM1, TECR, CYTH2, OLIG2, GPC2, MICU1, CDKL5, PLAT, UNC5B, RPS19, RTF1, ZFAND2A, SLPI, NUDT22, SBF1, SLC30A1, SLC45A4, TALDO1, GNPTG, TMCC2, SAT2, FHOD1, ZMIZ2,
FSD1, SMARCD2, OASL, IMP4, BIN3, TOP3B, TMEM145, ORAI1, ALG3, MCOLN1, MAP1LC3B2, PPP2R5B, C1QL1, TMEM255B, TMEM141, PAG1, LRRC23, NCAM1, TMEM41A, INTS5, PCDH9, ACADS, EHD4, ACTN2, PMVK,
PCMT1, FOXO1, LFNG, LGALS7B, RAB33A, AGFG2, LENG1, CCDC134, TOM1L2, CCNYL1, OPTN, UQCRC1, PLCG2, ATP5MC3, FASTKD4, SUN1, HLA-F, SERPINB1, CKMT1A, PARD6A, CPTP, TMEM184B, TMC6, GSTM3, BUD31,
DHRS7B, FAAP100, DCDC2C, LMTK3, CCNE1, SCAND1, DHX34, NFKB2, MSH5, PTF1A, CHID1, KIAA0513, FRMD8, GRPEL1, PRADC1, NGEF, KIFC2, IFI6, GPRC5B, GLRX5, FLAD1, DOCK4, ZNF394, NAPRT, RUNDC1,
FAM174C, ZNF90, DFFA, NOMO2, POLM, CDKN2D, SLC25A19, EEPD1, ZNF852, LRRC59, RASGRP2, SH3GL2, CLSTN1, SERINC3, RFNG, DPYSL4, ZNF696, BCAP31, RTN2, ABCB1, CISH, SLC25A28, ETFBKMT, HDAC3, ALKBH5,
FAM234A, RGS3, RHOT2, LRFN3, GTF3C1, NAT8, CYBC1, ANKZF1, FAM229B, TRAFD1, OXLD1, PRDX5, RGS2, FAM222A, FAM162A, RPL7A, CAPN5, METTL23, GET4, MRPL40, TSPYL2, VPS18, RPS21, BBS12, ZNF841,
COL11A2, SERTAD2, CLUH, MXD1, DUSP7, CCDC57, RNF40, AUP1, TRAPPC6A, IL23A, AKAP12, WDR54, CTNNBL1, NDUFS7, SYT12, PLEKHM1, MORC2, COL6A1, GPANK1, ACADSB, BRICD5, RBBP5, SLC25A42, NLRP1, PCYOX1,
NOP2, APRT, TMEM86A, ZNF554, FLYWCH2, PREB, GYS1, PIMREG, SHISA2, BRD2, TRAPPC3, CXXC1, BORCS5, KCTD5, KRI1, MAN1C1, CDO1, HSDL1, ZNF703, DRG2, DCTN3, LRRC46, POLR2J3, ARL6, IDH3G,
MBD1, TMEM201, IMPDH2, CLEC16A, AHRR, RPS6KA1, ADPRHL1, POLG2, FASN, YIF1B, NFIL3, ITPKA, TNFRSF10B, ING5, ZNF316, PITHD1, MON1A, CBARP, OXTR, ZMAT5, UBE2L6, C2CD2L, NECAP2, TRPT1, OCEL1,
DGCR6L, CBFA2T2, VRK3, ARSA, WDR19, PAXX, PTGS2, SNF8, ANKRD42, RNF31, DPM1, PPM1N, STAT3, TOMM20, DDX49, ETNK2, DGAT1, MIB2, TMEM41B, LPCAT3, PSMA5, BRINP2, FDFT1, AGPAT2, TRIB1,
SOD2, CBX7, OSBPL2, ENDOG, KIF13B, ORMDL2, PITPNM1, ZNF622, TMEM179B, SLC26A6, MYLIP, LGMN, SLC60A2, CFAP20, DESI2, POLR3K, MCRIP1, LY6G5C, GDE1, ADAMTS17, CETN2, GPS2, HLA-A, GPHRA, KLF16,
SARM1, CAMSAP3, EPOR, UBE2S, FXR2, RPL23, GMPPA, TNFAIP3, TMEM175, TUBGCP6, FXYD7, ZSWIM5, P3H1, TMEM209, MYO9B, PIP5K1C, COX6B1, CRB3, NDUFA11, TECPR1, SAMD4B, FARP2, ALDH4A1, CFAP57, ETV5,
SMAP2, KLHL17, KCTD11, GPRIN1, PI4KA, HGH1, PPP6R1, ATP6V0C, RRAGC, RNF126, NTHL1, ZNF57, PSEN1, PSMD3, SYT7, RNF216, ROM1, MYO1F, MYZAP, UROS, TOR1B, CD83, GSN, HEMK1, CTDP1,
CD82, POP5, MSX1, LUZP1, LGALS3, RALGAPA2, GDF11, INTS11, CSRNP2, SPSB2, SLC1A5, CHMP1A, NUDT18, IFI27L1, NEBL, SDHAF1, RELA, RRP1B, IRF3, RDH13, SCYL1, PFDN6, RSPH9, ADRB2, RALGPS1,
NAPSA, NDUFA3, PITRM1, CTSV, MED26, GBA2, SLC38A1, DENND2C, SEMA4G, ANKRD1, SLC4A11, SFTPA2, TRIM3, DNAAF3, UBE2B, KATNBL1, IDH3A, PYGB, ARRB2, FGFR4, TYK2, RPL26, NATD1, TPGS1, IQCE,
GGT7, DPCD, TUT1, CTSD, PRKAR2A, TUBA1A, IL11RA, RNF227, CLASP1, NRIP3, ACAP3, PPP1R12C, SLC38A10, PGM2L1, TMBIM6, SLC66A1, HELZ, CPEB4, PARD6B, FGFR1, FCHO1, ZNF773, RRAGA, CARS2, MAPK8IP1,
RPUSD2, MTFR1L, H6PD, SGTA, ICAM3, SRRT, NDUFB9, TMEM120A, MIA3, ADIPOR2, PBXIP1, RNASET2, CACNA1G, SFI1, ANKRD29, ATAD3A, TOLLIP, WNT4, POLR1D, SH3GLB2, STAG3, E4F1, RPL37A, MLF1, ALKBH7,
RCN3, SLC30A3, RPL36AL, PTGES3L-AARSD1, FBXO31, SUFU, PPP1R1A, CA2, SUOX, ASCC2, HABP4, MED9, IDH2, INAFM2, SEC24C, WDR83, FANCM, LRRC8E, PROC, CCDC184, GPAT4, PRR5-ARHGAP8, PCYT1A, PLIN3, NRTN,
C19orf73, ZNF581, SDF2L1, RDH12, TRAIP, FBXO32, RPL9, ZDHHC3, MYL12A, SPIRE2, ZBTB48, NGF, TBC1D10A, ZNF526, ROPN1L, ZNF765, SCLY, GALNT9, WDR25, ZNF485, RAB40C, SIPA1, BNIP3, RNASEH2C, TIPARP,
HAUS5, GFOD1, ZNF136, HSP90AA1, TAF13, DRC4, CARD9, PPP1R7, ANKRD54, ARL6IP1, MXD4, SPAG4, GLCE, SMTN, IGF2R, KIF20B, ATP8B3, PAX5, CHST2, MAMSTR, METRN, MICAL3, RBM42, FNDC10, SLC8B1,
PPFIA4, ARPC5L, SCGB1D1, ZBTB43, CCDC9, ISL2, TFB1M, SELENOM, ARID3A, STK17A, CD320, EIF1AD, AURKC, ZNF354B, CALCOCO1, VPS16, DHRS3, ALKBH2, CFAP46, KCNN1, EMILIN2, FBRSL1, SENP5, TIGD3, GRB2,
RBM47, VPS13C, LRRC73, RASD2, IRF1, SLC33A1, HELZ2, ACBD3, SFR1, GAK, PSME2, ZC3H3, LYSMD4, AREL1, ZNF593, STARD4, CHCHD6, RECQL5, MMP15, BCAS4, NDUFAF1, KIF26A, MGAT4A, MRPL37, RPS25,
CHST10, SS18L1, NSUN5, PPP1R35, DHCR7, PIP4P1, SCPEP1, SFSWAP, SNX11, GARNL3, GPS1, MAPK8IP3, OSTM1, TBC1D24, C2orf68, CMTR1, SLC31A1, DGKQ, PPAN-P2RY11, ZNF174, SUPT4H1, ZNF557, LYST, JSRP1, AP5Z1,
CBX8, IER5L, PJA2, EFHC1, MRPL41

Decreased expression (1970):
TRIP6, NNMT, SERPINH1, HDGF, AP1M2, CLPTM1L, TUBB, TMSB4X, S100A10, COMT, PCBD1, PCLO, CDK4, CRYAB, TPM1, HSPB1, CMTM3, TUBA1B, KRT80, PMF1-BGLAP, DTYMK, TYMS, CTSC, CKAP4, CSDE1,
MID1IP1, PDLIM1, SCARA3, FSTL1, ANP32B, HRNR, GNAS, AXL, PSMB5, RAB34, PHF19, IRAK1, GNB1, IL18, CAV1, LARP6, ADI1, COMMD7, RAB32, PDLIM2, LSM7, EVA1A, NUCKS1, BRK1, GTF3C6,
TRIM16, SRI, JTB, KCNN4, ANXA2, CCDC9B, FHL2, KRT75, UBE2E3, SUN3, HAPLN1, SHISA5, FUCA2, SPARC, STMN1, NUPR1, RHOBTB3, BIRC5, RBP1, HMGB2, HNRNPD, CDK6, ANXA8L1, COL1A1, FIS1,
ANAPC16, KCTD15, ATN1, RANBP1, VOPP1, S100A2, LOXL4, MICALL1, KCTD14, DNPH1, WSB2, ANXA10, SDC1, SYNPO, MAP3K20, KRT81, HIGD2A, APEX1, FOXD1, CENPM, RCN1, SPATS2L, MFAP2, LOXL1, RAN,
MAGED1, SNX5, USP22, CCND1, ZNF580, MAGED2, RAB15, MSANTD3, CCND2, TUBA1C, TGFB1I1, GNG5, MDK, SMG9, MTCH1, FJX1, NEK6, MTA3, CAMK2N1, URGCP-MRPS24, PHLDA3, CAPN2, AMIGO2, NDUFAF8, IFITM3,
CRTAP, PHLDB1, SUMO2, HDDC2, EIF4G2, C1orf53, UBTF, LAYN, HDAC7, MICOS10, BABAM1, UNC13D, CUEDC1, RBM3, ARHGEF40, SIRPA, VSTM1, SPRYD4, ARPC1B, KCNMA1, S100A11, VIM, RNF103-CHMP3, PARVA, TPGS2,
TNNT2, MARVELD1, ITGB5, NBDY, SCHIP1, NSD2, NQO1, REPIN1, PLAC8, TXNRD2, KTN1, MSI2, CMBL, MSL1, CHD3, TRPM2, PFDN1, CCDC80, PFN1, TAGLN, KCNJ3, CHRAC1, NF2, ZFP36L1, EDN2,
SMIM44, HNRNPC, SEPHS1, COL4A2, XRCC6, B4GALT2, CTDSPL, DUT, ARID1A, ID3, HNRNPUL1, YWHAQ, CCNB2, SCRN1, ALDH3B1, EDIL3, CC2D2A, SPG21, CCDC50, ASPH, MRPS7, MYEOV, TIMCC, RXYLT1, BACE2,
NAP1L1, RBX1, TPM4, MBOAT7, CNN3, FRMD6, CD151, RPL22L1, ITPA, SMARCB1, NPM1, DMKN, BEX3, EMP3, MCRS1, PSMB8, DYSF, SH3KBP1, STK25, FAM219B, PPP1R14B, PARD3, DMAC1, ZBED11, CERS2,
CDK2AP1, UCK2, ID1, FST, PYCR1, FKBP9, DDX54, PEF1, SHC1, CNDP2, LRRC41, TFDP1, BID, PAICS, BAG2, C1orf216, ZXDB, LTAP1, NCS1, GPC6, PXMP2, BAX, LYPD1, PDIA6, HOMER3,
CIRBP, EWSR1, USP5, TNFRSF1A, GNPAT, XRCC5, ITGAE, C1orf198, RBM39, ANXA1, ANXA11, UBE2C, IQSEC2, SNX17, TYW3, PSMA1, RNF7, RRAS2, SRMS, MTHFD1L, STOML2, IRS1, ABLIM1, NME4, RHNO1,
YWHAE, DCTD, PCLAF, ARLN, MEPCE, SELENOH, RNASE3, NCOR2, ACKR3, U2AF2, RAI14, KLK6, ATRAID, SSRP1, CDC42, SMIM10L1, SKA2, DNAJC9, SZRD1, RASGRF1, RNF5, EPC1, DDB2, DNPEP, CCT5,
TUBB6, APOLD1, ACAA2, KPNB1, MCM3, YBX3, BCAT1, ALDH18A1, PTMA, HSP90AB1, TSPO, RBMS2, CCT3, HNRNPA2B1, UBE2E1, DHRS4, TCP11L1, LYRM4, LARP1, PTPRF, TMA7, EIF2AK2, EIF6, CAVIN1, SERPINB6,
HINT1, CALM2, ZNF655, EIPR1, CSE1L, PSMB6, SUGCT, HNRNPK, PSMC3, ATIC, CASP4, SMARCD1, CPNE2, NT5C, CTSL, UBE2D3, MAP4, AKIP1, ERG28, YDJC, SLC12A7, PACSIN3, NDUFB2, COPS6, GSTO2
